Gene list: Tadalafil_SNU-423
Species: Homo sapiens
Database: Harmonizome dataset Tahoe Therapeutics Tahoe 100M Perturbation Atlas
Description: Tadalafil perturbation in SNU-423 cell line (Tahoe Therapeutics)
Set type: drug perturbation
Association: gene-drug perturbation associations by differential expression of gene following drug perturbation
Measurement: gene expression by RNA-seq

Increased expression (100):
- PDE10A (phosphodiesterase 10A)
- FNDC3B (fibronectin type III domain containing 3B)
- CADM1 (cell adhesion molecule 1)
- SOD2 (superoxide dismutase 2)
- ELL2 (elongation factor for RNA polymerase II 2)
- GRIN2A (glutamate ionotropic receptor NMDA type subunit 2A)
- NAV2 (neuron navigator 2)
- GBE1 (1,4-alpha-glucan branching enzyme 1)
- RBMS3 (RNA binding motif single stranded interacting protein 3)
- KCNMA1 (potassium calcium-activated channel subfamily M alpha 1)
- FRMD4A (FERM domain containing 4A)
- TRIO (trio Rho guanine nucleotide exchange factor)
- FNIP1 (folliculin interacting protein 1)
- DIAPH2 (diaphanous related formin 2)
- HIVEP2 (HIVEP zinc finger 2)
- FMNL2 (formin like 2)
- UBE2E2 (ubiquitin conjugating enzyme E2 E2)
- COL8A1 (collagen type VIII alpha 1 chain)
- SDK1 (sidekick cell adhesion molecule 1)
- PHLDB2 (pleckstrin homology like domain family B member 2)
- RPL35A (ribosomal protein L35a)
- AKT3 (AKT serine/threonine kinase 3)
- FHIP1A (FHF complex subunit HOOK interacting protein 1A)
- PRELID2 (PRELI domain containing 2)
- PRR16 (proline rich 16)
- TENT5A (terminal nucleotidyltransferase 5A)
- ATXN1 (ataxin 1)
- NGLY1 (N-glycanase 1)
- GPC6 (glypican 6)
- CENPF (centromere protein F)
- HELZ (helicase with zinc finger)
- DLG1 (discs large MAGUK scaffold protein 1)
- TMEM178B (transmembrane protein 178B)
- FRMPD4 (FERM and PDZ domain containing 4)
- FTL (ferritin light chain)
- WTAP (WT1 associated protein)
- FOXO3 (forkhead box O3)
- ZMIZ1 (zinc finger MIZ-type containing 1)
- PAG1 (phosphoprotein membrane anchor with glycosphingolipid microdomains 1)
- ERBIN (erbb2 interacting protein)
- RBPJ (recombination signal binding protein for immunoglobulin kappa J region)
- NKTR (natural killer cell triggering receptor)
- QKI (QKI, KH domain containing RNA binding)
- ZSWIM6 (zinc finger SWIM-type containing 6)
- JMJD1C (jumonji domain containing 1C)
- PDGFC (platelet derived growth factor C)
- LCORL (ligand dependent nuclear receptor corepressor like)
- LRRC7 (leucine rich repeat containing 7)
- UBA6 (ubiquitin like modifier activating enzyme 6)
- CCBE1 (collagen and calcium binding EGF domains 1)
- CDK19 (cyclin dependent kinase 19)
- PTPRK (protein tyrosine phosphatase receptor type K)
- MGAT5 (alpha-1,6-mannosylglycoprotein 6-beta-N-acetylglucosaminyltransferase)
- TNS3 (tensin 3)
- MMAB (metabolism of cobalamin associated B)
- SPOCK1 (SPARC (osteonectin), cwcv and kazal like domains proteoglycan 1)
- ATP11B (ATPase phospholipid transporting 11B (putative))
- DIAPH3 (diaphanous related formin 3)
- PCBP3 (poly(rC) binding protein 3)
- FBXO11 (F-box protein 11)
- PTPRJ (protein tyrosine phosphatase receptor type J)
- KIF4A (kinesin family member 4A)
- EXT1 (exostosin glycosyltransferase 1)
- SMC4 (structural maintenance of chromosomes 4)
- RPL36 (ribosomal protein L36)
- MYOF (myoferlin)
- DSCAM (DS cell adhesion molecule)
- AFDN (afadin, adherens junction formation factor)
- ENO2 (enolase 2)
- ESYT2 (extended synaptotagmin 2)
- ZFP36L1 (ZFP36 like 1 zinc finger CCCH-type)
- KLF7 (KLF transcription factor 7)
- WDR26 (WD repeat domain 26)
- RYBP (RING1 and YY1 binding protein)
- SNX14 (sorting nexin 14)
- ABI3BP (ABI family member 3 binding protein)
- PLIN2 (perilipin 2)
- CD109 (CD109 molecule)
- JARID2 (jumonji and AT-rich interaction domain containing 2)
- NLGN1 (neuroligin 1)
- ROBO1 (roundabout guidance receptor 1)
- TSC22D2 (TSC22 domain family member 2)
- SETD5 (SET domain containing 5)
- NR3C2 (nuclear receptor subfamily 3 group C member 2)
- CRIM1 (cysteine rich transmembrane BMP regulator 1)
- RUNX1 (RUNX family transcription factor 1)
- PIAS2 (protein inhibitor of activated STAT 2)
- TLE4 (TLE family member 4, transcriptional corepressor)
- MIS18BP1 (MIS18 binding protein 1)
- ANKRD11 (ankyrin repeat domain 11)
- KAZN (kazrin, periplakin interacting protein)
- STARD13 (StAR related lipid transfer domain containing 13)
- TIPARP (TCDD inducible poly(ADP-ribose) polymerase)
- BACE2 (beta-secretase 2)
- HERC4 (HECT and RLD domain containing E3 ubiquitin protein ligase 4)
- ZNF638 (zinc finger protein 638)
- MLLT10 (MLLT10 histone lysine methyltransferase DOT1L cofactor)
- ABI1 (abl interactor 1)
- LIMS1 (LIM zinc finger domain containing 1)
- DENND5A (DENN domain containing 5A)

Decreased expression (100):
- HSP90AB1 (heat shock protein 90 alpha family class B member 1)
- VIM (vimentin)
- MYH9 (myosin heavy chain 9)
- DCBLD2 (discoidin, CUB and LCCL domain containing 2)
- FN1 (fibronectin 1)
- CD44 (CD44 molecule (IN blood group))
- GAPDH (glyceraldehyde-3-phosphate dehydrogenase)
- TMSB4X (thymosin beta 4 X-linked)
- MARCKS (myristoylated alanine rich protein kinase C substrate)
- SPARC (secreted protein acidic and cysteine rich)
- SERPINE1 (serpin family E member 1)
- STC1 (stanniocalcin 1)
- EEF2 (eukaryotic translation elongation factor 2)
- HSP90B1 (heat shock protein 90 beta family member 1)
- BICC1 (BicC family RNA binding protein 1)
- CANX (calnexin)
- NAP1L1 (nucleosome assembly protein 1 like 1)
- NPM1 (nucleophosmin 1)
- ITGB1 (integrin subunit beta 1)
- LDHA (lactate dehydrogenase A)
- COL6A3 (collagen type VI alpha 3 chain)
- HNRNPU (heterogeneous nuclear ribonucleoprotein U)
- THBS1 (thrombospondin 1)
- LAMP2 (lysosome associated membrane protein 2)
- VCAN (versican)
- POTEF (POTE ankyrin domain family member F)
- ITGA3 (integrin subunit alpha 3)
- GLIS3 (GLIS family zinc finger 3)
- DSTN (destrin, actin depolymerizing factor)
- UBC (ubiquitin C)
- ITGA2 (integrin subunit alpha 2)
- EIF4G2 (eukaryotic translation initiation factor 4 gamma 2)
- PABPC1 (poly(A) binding protein cytoplasmic 1)
- SFTPA2 (surfactant protein A2)
- ANXA2 (annexin A2)
- APP (amyloid beta precursor protein)
- CLTC (clathrin heavy chain)
- IGFBP7 (insulin like growth factor binding protein 7)
- HLA-E (major histocompatibility complex, class I, E)
- SET (SET nuclear proto-oncogene)
- MSN (moesin)
- HMGA2 (high mobility group AT-hook 2)
- TAF1D (TATA-box binding protein associated factor, RNA polymerase I subunit D)
- SFRP1 (secreted frizzled related protein 1)
- RPLP0 (ribosomal protein lateral stalk subunit P0)
- IFIT3 (interferon induced protein with tetratricopeptide repeats 3)
- CDCP1 (CUB domain containing protein 1)
- RPS4X (ribosomal protein S4 X-linked)
- PRKDC (protein kinase, DNA-activated, catalytic subunit)
- RPS2 (ribosomal protein S2)
- SDC4 (syndecan 4)
- GNAS (GNAS complex locus)
- PARP14 (poly(ADP-ribose) polymerase family member 14)
- EIF3A (eukaryotic translation initiation factor 3 subunit A)
- RPL26 (ribosomal protein L26)
- HSPD1 (heat shock protein family D (Hsp60) member 1)
- ZBTB38 (zinc finger and BTB domain containing 38)
- EIF1 (eukaryotic translation initiation factor 1)
- RPS6 (ribosomal protein S6)
- XRCC5 (X-ray repair cross complementing 5)
- YWHAZ (tyrosine 3-monooxygenase/tryptophan 5-monooxygenase activation protein zeta)
- LOC112694756 (uncharaterized LOC112694756)
- ICAM1 (intercellular adhesion molecule 1)
- PCBP2 (poly(rC) binding protein 2)
- HSP90AA1 (heat shock protein 90 alpha family class A member 1)
- RPL39 (ribosomal protein L39)
- RPS24 (ribosomal protein S24)
- PGK1 (phosphoglycerate kinase 1)
- DST (dystonin)
- YWHAE (tyrosine 3-monooxygenase/tryptophan 5-monooxygenase activation protein epsilon)
- FLNA (filamin A)
- IQGAP1 (IQ motif containing GTPase activating protein 1)
- CUL4B (cullin 4B)
- EEF1A1 (eukaryotic translation elongation factor 1 alpha 1)
- TKT (transketolase)
- CTSB (cathepsin B)
- PRRC2C (proline rich coiled-coil 2C)
- RRBP1 (ribosome binding protein 1)
- VEGFA (vascular endothelial growth factor A)
- MATR3 (matrin 3)
- MAP1B (microtubule associated protein 1B)
- MACF1 (microtubule actin crosslinking factor 1)
- RBM3 (RNA binding motif protein 3)
- TAF1 (TATA-box binding protein associated factor 1)
- CALR (calreticulin)
- NONO (non-POU domain containing octamer binding)
- SLC38A1 (solute carrier family 38 member 1)
- IL1RAPL1 (interleukin 1 receptor accessory protein like 1)
- NT5E (5'-nucleotidase ecto)
- CALM2 (calmodulin 2)
- IPO7 (importin 7)
- SRGAP1 (SLIT-ROBO Rho GTPase activating protein 1)
- MAGI2 (membrane associated guanylate kinase, WW and PDZ domain containing 2)
- RPL7 (ribosomal protein L7)
- TPM1 (tropomyosin 1)
- HDAC8 (histone deacetylase 8)
- ANKRD1 (ankyrin repeat domain 1)
- ACTR2 (actin related protein 2)
- EHBP1 (EH domain binding protein 1)
- HNRNPA1 (heterogeneous nuclear ribonucleoprotein A1)
